Set: LY-2109761
Species: Homo sapiens
Database: Enrichr library LINCS L1000 Chem Pert Consensus Sigs
Set type: genes differentially expressed after treatment with a drug or compound
Resource: https://maayanlab.cloud/sigcom-lincs/#/Download

Up-regulated or higher (246):
MN1, UBA5, ANK3, DLD, ELP5, RCN1, SEMA6A, MYBL1, COLEC11, ZBTB5, CXCL13, ATP2B2, EEF1E1, CASP2, MYO5C, CCNE2, TWNK, LSM3, SLC37A4, MT1M, HSPA8, GOT1, SCGB1D2, RYR1, MAOB,
MOSPD1, NDP, WASF1, ASNS, GPM6B, NCOA1, EIF2S1, PLEK, LMCD1, ADGRG6, COBLL1, NXT2, SMARCD3, HNRNPL, ADO, LBP, FAM13B, PLAAT3, WWC1, SPON1, ALDH5A1, ARHGAP29, JADE3, PEG3, KIF18B,
NR3C1, RRAGD, CHEK2, ALDH6A1, S100A8, DNAJA3, OIP5, CSTA, HSPB8, SRSF6, RIOX2, NXN, GAS1, DBF4, PSMD6, DRC9, SLC38A1, PPIF, SAR1A, GRB14, IRX5, IDH3A, PCCB, NDUFAF4, CDKN2C,
RRAS2, TASOR2, BEX4, CDC7, RCN2, BTG3, ATG3, PDE4DIP, FGFR2, SLC25A5, GRAMD1C, RAD51C, TAP1, CD200, DDX21, EIF5A, MFAP3L, FEN1, CDC42SE1, UBE2J1, CAV2, RFC5, DBI, TPD52L1, TMSB15A,
HOXC6, ASPA, TARDBP, GATM, DCN, CPS1, CRP, E2F8, DOK5, FADS3, MYBPC1, DHRS2, TFDP2, SERP1, ABLIM1, ATAD2, DALRD3, KRT23, SET, CXCL12, TRAM1, PPT2, VPS51, NR1H3, IFIT5,
DUSP2, FKBP5, IFRD2, DDX10, HAL, CYC1, PSMB9, S100A10, PTGIS, STAR, PLP1, KRT14, AMOTL2, RAPGEF5, TBC1D9, SSBP2, BLNK, PDP1, CPA3, ANKRD49, CFD, CLU, FANCI, SFN, POLG2,
ANK2, UQCRFS1, PRAME, FOXC1, STC2, MRPS16, ZNF239, CDC6, ODC1, SUPV3L1, GRWD1, TMEM126B, AP1AR, CXCL9, GLUD2, GHITM, SLC6A8, DXO, GOLGA7, CPE, CD40, NOP14, CYB5R2, RPL10, SHQ1,
KAZN, PUM3, CRYAB, CHN1, VCAM1, PTGDS, CCNF, REEP1, HPGD, IMPA2, TFRC, ARNT2, FERMT2, VPS28, GYG1, S100P, CCL8, MAGEH1, CA2, FMO1, RASIP1, NEFH, KLF9, PNO1, TEX30,
PHLPP2, GCH1, MAT2B, ZNF22, MPC1, MATN2, CYB5A, CRBN, NNMT, RCAN2, PIK3R1, SOD2, TPD52, SLC31A2, WDR43, MRPL4, CDV3, NFIB, MAP7, EIF2S3, GBA3, SRPRB, MAMLD1, INHBE, CCP110,
NUP107, WDR41, ECHDC3, KRT13, SIAH2, GSTA1, ADIRF, MID1IP1, QKI, KRT5, DKK1, SLC3A1, EFHD1, IRF1, ALDH7A1, HLA-DOB, CD83, ABHD10, TARP, NDUFS4, ACAT2

Down-regulated or lower (246):
TGFB1I1, CLEC11A, DUSP6, SCNN1A, ALDH1A3, TNFRSF12A, NBL1, DUOX2, KDM5D, PLIN3, PLCB4, NRIP3, COL4A5, GPX2, GPR35, GSTO1, LGALS4, RBP4, EIF1AY, PMEPA1, CH25H, ACP5, CD55, ENG, EPHB2,
PIP5K1B, MMP7, SLC67A1, EPS8L3, INAVA, CEMIP2, ITGB5, PROM1, COL4A2, CASP10, LEF1, E2F2, RNF128, DHRS9, IL7R, NT5E, FAP, EPCAM, NEDD9, STC1, CA9, PLVAP, CEACAM1, MVP, CERS6,
PKM, LCN2, ECM1, CDC20, LAMB1, TRIB2, COG7, TM4SF1, LAMA4, SLC20A1, SRPX, KRT20, DDB2, ENC1, ZNF274, SMTN, CXCL14, LGR5, SPOCK1, ALDH1A2, SEMA3A, KCNN4, TNC, MMP14, ZMYND8,
TBX3, RGS10, AGTR1, EFNB2, GEM, SERPINA1, LAMC1, CDKN1A, HSPA6, CEACAM6, TGFBI, RPS4Y1, LDB2, COL4A6, DAAM1, MFHAS1, DLC1, SMAGP, CREB3L1, INHBA, FCGBP, SLC16A3, ITGA5, MMP12, PHLDA2,
ABCC3, TMEM131, PCNA, TIMP3, OLFM4, LRRC17, IGFBP3, CD151, MUC13, POR, CFI, RGS1, SRGN, KLF5, FHL2, HMGA2, HES1, UBB, SFRP1, PDZK1IP1, F2R, CHD8, MLPH, SERPINB6, SMAD7,
S100A11, IGFBP5, TAOK3, CST1, FAM162A, LPXN, ANKRD10, IVNS1ABP, COL6A3, COL4A1, PLAT, BNIP3, SH2B3, CAMK2N1, RNF43, NR4A1, TGM2, ALOX5AP, ALDOC, DUSP4, CCN2, MMP1, ITGB1, PDGFD, NOX1,
ADAM9, TMEM158, INSM1, TGFBR2, KIF14, LAMC2, ID2, PLOD1, EGR1, FOXF1, MMP10, CHD9, KDM3A, TAL1, MECOM, CYP1A1, ACTN1, PTPRN2, TNFRSF10B, COLEC12, CDH1, PHLDA1, COL6A2, IER5, KCNQ1,
COL18A1, LBH, ADORA2B, CTSB, HEPH, VEGFC, RNF24, MAN1C1, SDC2, NRP1, PLAU, BAG3, NET1, STX1A, A2M, AOC1, AKR7A2, TFF1, SPRY4, LIF, ADGRG1, MICAL1, KYNU, VEGFA, ITGA4,
FN1, PRSS23, CTSE, LAMA3, FXYD5, ID1, KLF10, AMACR, CHN2, APOA2, HMG20B, CRYBG1, ID3, ATP6V0E1, CEACAM5, ENO2, ATP1A1, SETBP1, BAX, ITGA6, TCN1, VIL1, CXCL1, TFPI, JAG1,
ELK3, RRBP1, CDH17, LAPTM5, TUBA1A, RERE, TOX3, TLE4, PCSK1, TFF3, TLR4, OAS1, AGR2, SERPINA3, CLDN3, PLOD2, SRPX2, LXN, LSP1, CAPG, GPRC5A
